Organism: Homo sapiens
Source: Enrichr library SysMyo Muscle Gene Sets
Set type: genes differentially expressed in disease samples or models against controls
Resource: http://sys-myo.rhcloud.com/

Down-regulated or lower (53):
ACOX2, ADCY3, ADRB2, AF001548.5, ALDH3A2, BAG3, BBS9, BPIFA1, CAMK2N1, CD36, CHST2, COLEC12, CSPG4, DPT, EHD1, EIF3B, FHL1, FZD5, GALNT6, GPR37, GTF2IP7, HAPLN1, HOXC11, HOXC4, HPSE,
IGFBP2, LPIN1, LRRN4CL, MAMDC2, MIR133A1HG, MRC1, NAV2, PCSK1, PECR, PLPP3, POM121L9P, PYCR3, RHOD, RP11-1277A3.3, RP11-396C23.2, RP11-412D9.4, RP11-413H22.3, RP11-574H6.1, RP11-80F22.15, RPF2, SERPINA5, SLC14A1, SLC35E4, SOX6, SUSD2,
SYNE3, TRPV2, WI2-89031B12.1

Gene list: MGS592 Human myotube LPIN1 mutation v healthy E-MEXP-3761
Study: E-MEXP-3761
